Transcriptomics Livers Old Ouabain GSE122080 1
Mus musculus, Enrichr library RNAseq Automatic GEO Signatures Mouse

Study: GSE122080
Set type: genes differentially expressed between conditions of a GEO RNA-seq study

Up-regulated or higher (250):
Zfp707 Slc12a7 C8b Ca14 Arsa Eif3b Znhit2 Lzts2 Cldn3 Ppp2r5d Slc17a3 Gm8355 Rita1 Klhdc10 Cyp2d9 Ubc Nherf2 Klc2 Carmil1 Mink1 Iba57 Cabin1 Hao1 Vegfa Dnajc11
Mief2 Ndufv3 Cyp2f2 Ppp1r13b Mfn1 Spr Zfp750 Ppme1 Keg1 Srebf1 Ttc39c Inhbc Scap Pdilt Inppl1 Kyat1 Marveld1 Ndufa12 2810459M11Rik Safb2 Nat8f1 Nherf1 Cox5b Clk3 Cyp2c40
Bms1 Cxxc5 Uqcrc1 Slc17a2 Gatad2a Inmt Gm15542 Slc27a2 H2ac18 Cyp2u1 Eeig1 Angptl8 Gm4767 Foxa1 Gadd45gip1 Atp23 Pgam5 Zfp280b Mup3 Timm50 Trappc5 Nme2 Agrn Fxr2 Ugt2b1
Sh3bp5l Hsd3b2 Dclk3 Hes6 Cyp2d10 Lrpprc Cox6a1 Bcor Abcd3 Ppm1g Atrn Stk40 Hmg20b Hsph1 Armcx4 Tars2 Cdk8 Tmem201 Map2k2 Hspa8 Zfp598 Serpina1e C8a Sel1l3 Selenbp2
Fzd4 Pex26 Timm13 Naa60 Slco1a1 Palld Clcn2 Agap3 Atp6-ps Llph Mup10 Ushbp1 Rpl36 Fdxr Srm Rps4l Sertad3 Mrm3 Tmem63b Foxq1 Scarf1 Atp5mc1 Gm7666 Tysnd1 Mrps18b
Ndufv1 Fermt2 Wdr74 Rnf126 Cox10 Mlycd Urah Dhrsx Mup11 Nfic Gse1 Nrep Rnf186 Gtpbp6 Bcar1 Fgfr3 Ocel1 Mlxipl Derl3 Rbbp4 Ajuba Hsd3b3 Sh3d19 Cyp2c54 Ddx31
Exosc5 Sap18b Ttyh2 Fastkd1 Grtp1 Dnaja1 Ak2 Cnot12 Ndufaf3 Ampd2 Dnaja2 Mug1 Egfr Mrpl38 Ndufs3 Fbxl6 Nectin2 Chmp7 Traf4 Ptms Thap7 Acaa1b Ndufa10 Ces3a Zmiz2
Pgp Serpinf1 Cdh1 Endog Cyp4f14 Rrp12 Tomm40 Suds3 Erdr1x Mup20 Avpi1 Mul1 Dohh Tmem25 Pkdcc Ecsit Susd4 Dedd2 Kti12 Grhpr Creld1 Rap2a Kcnc3 Mmp15 Fam98c
Gpr146 Ddx27 Clec2h St3gal3 Atg2a Tcf24 Cdc42bpb Ndufaf4 Zfp341 Mettl22 Tomm40l Cebpa Wee1 Ncor2 Ptgds Gpr180 Mrps30 Adgrf1 Chd3 Serpina3k Camk2n1 Tmem11 Osgin1 Ctsf Fam193b
Lonrf1 Ptov1 Ube2m Slx9 Ces3b Cog4 Eif4ebp1 Mif Dus1l Cipc Gapdhrt Dock8 Epha1 Adck5 Nudt7 Sptbn2 Atp5f1d Kdm5c Lrp3 Fam20c Ppp1r37 Sympk Maco1 Gm21988 AI661453

Down-regulated or lower (250):
Cyp3a41a, Ar, Efemp1, Rasgef1b, Svep1, Frzb, Arhgef6, Klf3, Lpp, Pbrm1, Ro60, Cd300lf, Zfhx4, Gm17132, Ccn2, Rasa3, Cyp2c38, Cd84, Zfp991, Serinc3, Jmjd1c, Cyrib, Dpysl2, Mob1a, Zfp748,
Noct, Pms2, Supt20, Cep120, Mgat5, Raet1e, Slc67a2, Anxa1, Tbc1d32, Cebpd, Rock1, Fgl2, Ube2v2, Eml6, Tlr13, Rp2, Tenm3, Arhgap18, AW822252, Cpap, Hsf2bp, Slc22a26, Eef1akmt2, Cadm1, Gabpb2,
Slc38a2, Dock7, Abracl, Zfp281, Rel, Clock, Glipr2, Bmi1, Gm28043, Adnp2, Zfp869, Aida, Irf2bp2, Slc25a25, Plek, Xlr3b, Dhrs7l, Abi1, Zc3h12d, Tafa2, Pkd2, Lims1, Asah1, Fam199x, A630001G21Rik,
9430038I01Rik, Fmnl2, Ids, Pdgfc, Slc39a6, Tmem263, Gimap8, Errfi1, Cdo1, Socs5, Gm9794, Wls, Sorl1, Tat, Bgn, Galnt1, Styx-ps, Wsb1, Atp6v0e, Ggt5, Ccnl1, Cd63, Itgax, Fam117b, Pde1a,
Tra2a, Cpq, Rassf2, Rcn1, Cd36, Fundc1, Dkk3, Atp11a, Prkce, Zfp677, Septin6, Srrm4, RP24-560O24.2, Tsc22d3, Ccl9, Bcap29, Trim30a, Tasl2, Extl2, Ptprc, Tcf21, Mbnl2, Pla2g7, Marchf7, Trp53inp1,
Gas7, Sema4d, Gm42927, Hdgfl3, Celf2, Golt1b, Ccng1, Bcl2a1b, Sult2a1, Tnfaip3, Rnf144a, Cpne3, Ppp3cc, Brca2, Pgm2l1, Hexb, Zmat1, Hps1, Gprasp3, Tifa, Tcf4, Tmx3, Rsbn1, Pstpip1, Camk2d,
Milr1, Azi2, Ralgps1, Mtdh, Gm37515, Bmp2, Bhmt1b, Ccl2, Tmem170b, Zfp65, Zfp820, Ccr2, Pfn2, Mpeg1, Atp10d, Srxn1, Apoc2, Ccdc71l, Pck1, Tnfrsf1b, Gm7694, Hycc1, Ahr, Nfkbiz, Dcn, Gpr39,
Sult1a1, Ctso, Cntln, Gja1, Gpr35, Cp, Adrb2, Poglut1, Tmem123, Tep1, Lipo3, Elmod2, Frmd4b, Zfp292, Hipk3, Rab18, Csprs, Camk1d, Hnrnpa1, Chm, Capn6, Fam13b, Mrgprc2-ps, Adamts5, Trim35,
Wnk1, Ifi203, Cyria, Ggh, Stxbp3, Stap1, Slc2a3, Cytip, Rnf141, Bche, Gm37102, Gm8624, Cxcr4, Flna, Necab1, Ms4a4d, Adamtsl1, Rbms1, 1810030O07Rik, Cdk17, Sult2a2, Zfp809, Zfp111, Prob1, Macf1,
Capza2, Acad9, Zfp182, Rgs1, Impact, Arhgap15, Zfand4, Emb, Rlim, Hivep2, Rbm3, Cd33, Tm4sf1, Setbp1, Birc2, Hfe, Atp6v1a, Itga4, Il18r1, Trim30d, Snx6, Hnrnpa3, Gm11843, Cbll1
